# RYR3

Organism: Homo sapiens
Source: Harmonizome dataset LINCS L1000 CMAP CRISPR Knockout Consensus Signatures
Set type: gene perturbation
Association: gene-gene associations by differential expression of gene A following perturbation of gene B
Measurement: gene expression by L1000 assay

ryanodine receptor 3. The protein encoded by this gene is a ryanodine receptor, which functions to release calcium from intracellular storage for use in many cellular processes. For example, the encoded protein is involved in skeletal muscle contraction by releasing calcium from the sarcoplasmic reticulum followed by depolarization of T-tubules. Two transcript variants encoding different isoforms have been found for this gene. [provided by RefSeq, Sep 2011] (NCBI Entrez Gene Database, 6263)

Increased expression (248):
SNAP25, XIC, TFPI2, HSPA1A, RHOB, SERPINA1, SIRT3, AGT, CLU, TRIB3, SLC30A1, HSPB8, GALNT3, TPD52L1, TXNDC9, SLC38A1, PDGFC, CHAC1, SMC1A, BEX1, S100A10, TM4SF1, HDAC9, NFE2, DHRS2,
POLR2D, TMEM267, AHSG, S100A11, KCNJ16, DDAH1, HMGCS1, SLC1A1, EGR1, DDIT3, FLRT3, SERPINA3, ANKRD10, CLDN10, LEF1, MET, APOA2, MICAL2, GNG11, PHACTR2, IL6ST, NAV3, KRT18, CFB, TARP,
ASXL2, NNMT, NOTCH2NLA, NIBAN1, DUSP5, DUSP3, PCP4, HTATIP2, CGA, RNF141, KRAS, PXDC1, TMEM106B, SMAD3, HSPA6, TOB1, CPB1, PON2, RAB5IF, ANKRD12, MYBL1, ISG15, XYLT1, ESR1, LYST,
ABHD3, RIN2, TGIF1, APOB, CTNNAL1, EIF5, TSEN2, VAMP8, GLRX2, NOTCH2, ALOX5, TPSAB1, ABCB1, SLC25A13, NEFH, AKAP7, FAM13B, TIPARP, IFT20, PLAAT4, ACBD3, PDZK1IP1, TOM1L1, RASGRP1, PIK3C2A,
ARL4A, PPP1R3C, APOBEC3B, HOXC10, CMTM6, GADD45A, MARCHF6, MOB4, COMT, TIMP1, PGGHG, CPA3, NEFM, SYT1, COBL, GLIPR1, TSPO, BTF3P11, CRIP1, DUSP2, CHMP4A, EMP3, SYBU, NMNAT2, PFDN4,
APOH, GAD1, WEE1, TPBG, SOX9, WAPL, BAG3, FYN, MB, UGDH, H2BC12, HAT1, EIF6, GOT1, CPD, CYP3A5, RNF6, SLC15A2, STK26, SRPK2, TVP23B, CCNA2, QPCT, KLF10, DNAJB14,
ATP6V1C1, GPI, KMT5B, PGAM1, ING3, MAGEA12, SCRG1, DIAPH1, SCAND1, HGD, GADD45B, MYOF, KRT19, ODR4, BACH1, EIF1AX, MAGEA1, TRIO, MAP7, NECTIN3, CAPZA2, LTBP1, KRCC1, MCFD2, TBL1X,
RIT1, HMGCS2, PSMB8, ANXA4, DCPH1, YWHAH, FGFR3, PDZK1, ORC4, SLC7A11, CDS1, ADM, PTER, DOCK9, TMEM126B, CKS2, CHIC2, IFI30, AVL9, HMOX1, RNF38, NR4A2, SC5D, PIGG, BIRC2,
RETREG2, DYNLL1, COMMD8, LUC7L3, LYPD1, CFP, ITGAV, OLFM1, CDK8, DLX5, PMAIP1, KIN, COA3, TMEM41B, OAZ3, DYNLRB1, ACSM3, RPL10, STAG2, REPS2, ZBTB20, LIPT1, ATP6V0E1, ALB, STK10,
AIMP1, NPTX1, SHTN1, TTR, CCK, LACTB2, SLC35F2, AZU1, PRKCQ, BCL2L1, PDCD10, C3orf52, TPK1, SERTAD2, HAVCR1, APLP2, UNC45A, SLC35A3, TNC, NSG2, BBIP1, CDC42EP3, ANKRD49

Decreased expression (250):
FABP4, RPS4Y1, SRPX, PUF60, GAS1, EIF1AY, ACTA2, SFRP1, RARRES1, ASPN, MFAP5, S100A8, APOD, STOM, BPHL, SPARC, KDM5D, TUBB2A, IGF1, FCGBP, CCNB1, GABRP, KRT6A, LCP1, PTGER4,
ADH1B, MAN1C1, GNAS, SPARCL1, BCL2A1, PLN, MYH10, S100A7, ADAMTS5, SERPINB5, SERPINB3, TIMP3, ENO2, RNF144A, IMPDH2, CEACAM5, EIF4B, CD36, SERPINF1, RBPJ, DCN, RGCC, S100A9, SLC6A8, CTSH,
RNPS1, MME, KRT14, TUBA1A, PDGFRL, BHLHE41, EFEMP1, MCAM, SPRR1B, DDX3Y, ANOS1, JAG2, PNMA8A, MTHFD1, SDC1, CTSK, EPRS1, CA2, PLAT, SERPINB4, AOC3, PRMT1, TACC1, A2M, PEBP1,
ICMT, PI3, ADORA2B, LOXL1, TCN1, LTA4H, DPYSL3, MMP12, AKR1B1, FBN1, COL3A1, CILP, SCNN1A, POPDC3, TGFB1I1, CD320, EEF1D, GRB7, CAST, FBL, BOP1, COL10A1, BCHE, AQP9, RPS6KA2,
MARCKS, KRT6B, GMDS, SLC6A14, RBM3, RFC5, FABP7, THY1, NEDD9, CD14, ACKR3, EIF3I, C3, ELP1, DIPK1A, OXA1L, IVNS1ABP, DNASE2, APEX1, TPD52, BTF3, ATP1A1, FRZB, HPGD, USP11,
MRPS27, NETO2, OLFML2A, SLC43A3, CPSF1, ACTB, KCNJ2, USP9Y, EPYC, INSM1, IL1RN, ACTG2, RSL1D1, NDN, SEMA3C, MOXD1, SSPN, CMAHP, INHBB, CHST7, SMARCD2, YBX3, HEY1, NRN1, ADAMDEC1,
CRABP1, MUC5AC, KDM1A, CXCL5, DDR2, C2, FUS, HLTF, TCF7L1, SNCA, TGFBR3, COG7, OLFML1, CXCL14, SPRY1, FOXN3, GSDME, NOX4, KCNN4, NOP53, SCRIB, DHFR, RFNG, TRIM29, TBX2,
RPL14, AKR7A2, GYPC, PRKDC, SLC25A3, PDLIM3, TYRP1, NONO, DCXR, EFNB2, PCOLCE2, LYPD3, UCP2, NOTCH3, MREG, CPVL, RPL36, LYVE1, AKT1, RPS6KA1, HSD11B1, NES, CSDE1, CPE, TPM4,
PCSK5, ADGRF5, MBOAT2, CXCL3, SIVA1, ADA, SKIC8, LHFPL6, COL5A1, THEM6, OGN, C1QTNF3, SNHG32, DNAJB6, KRT5, LYN, HSD17B4, TFDP1, F2R, C5AR1, SLC25A6, IGFBP5, EMX2, EEF2, FSCN1,
SLC23A2, SFRP4, FXYD6, SLC16A1, CLDN8, FCGR2A, CXCL9, SND1, NCAPG2, KLF5, PLXNA1, RGS5, PLXNC1, RNASE1, ASF1B, DPYD, DLST, PHB2, MYO1D, RAB38, UBE2S, PCNA, SNRPA, C14orf132, INSR

Link: https://ncbi.nlm.nih.gov/gene/6263
